Organism: Homo sapiens
Source: Harmonizome dataset LINCS L1000 CMAP CRISPR Knockout Consensus Signatures
Set type: gene perturbation
Association: gene-gene associations by differential expression of gene A following perturbation of gene B
Measurement: gene expression by L1000 assay

Increased expression (249):
S100A8, MAP7, S100A9, IPO13, AMIGO2, FST, PEG10, LIMCH1, KRT7, TM4SF1, HTRA1, KRT19, TFRC, KRT17, CTNND1, VAMP8, POLG2, TPM4, AKR7A2, HOPX, SLC38A1, TSPO, POSTN, IKBKE, CRLF1,
SPINK2, SERPINB5, S100A2, SGCE, CTSD, COMP, SGK1, SDC1, ENC1, H1-2, LCN2, FTH1, HOXC6, PERP, PPP1R3C, THBS2, ADAM9, SEL1L3, PLAAT3, IFRD2, AK1, CLDN4, TIMM22, RIPK4, NXN,
SKAP2, MAMLD1, FN1, TGFB1, MPC2, NPR3, RAP2A, LITAF, AKR7A3, RFTN1, LYPLA1, SDC2, FXYD2, NUAK1, CALR, DSE, CCNG2, GJA1, WASF1, DNMT3A, COL10A1, CST6, GALNT3, LDOC1, CLTB,
CSTA, GUSBP3, CIAO3, AREG, DAB2, PRKCI, ANXA4, UPK1B, RGCC, DGKZ, ANGPT1, CITED2, SPINK1, PLK1, LGALS4, CDC42EP1, KLHDC3, RAI14, CYB5A, PLK2, AP1M2, BHLHE41, KRT23, MBL2, KCTD12,
FOLR1, THBS1, OSBPL3, RBM3, GLS, EVI2A, GNA15, CEMIP, MRTO4, AURKB, CCDC85B, CDH11, EZR, AP1S1, WWC1, AGAP1, PON3, ANTKMT, TM4SF4, SIK1, ENOPH1, ARMCX1, TGFA, CRK, PLAU,
SHB, EXT1, NNMT, ACTN4, INHBA, SPINT2, ETHE1, MAPT, EPS8L2, CLDN7, LGR4, TMEM160, DUSP11, KRT81, TFF2, JUP, ABCC3, IL18, CD22, TRIM16, BBOX1, KRT16, SFRP4, BTF3P11, MSMO1,
LIMD2, CD79B, NDUFS7, TMBIM4, AKR1A1, ZNF331, TPSAB1, ATP8B1, NDUFB5, MRPS12, PPP4C, SPINT1, SOWAHC, BLNK, EHD2, TUBA4A, PHLDA2, ZNF91, PTK2B, INHBB, TMEM14B, RAB25, S100A7, PKM, COPE,
ADGRF5, NVL, POLR2I, ZNF665, MPG, TOR4A, SIX1, SLC6A3, METRN, WSB1, TRAPPC6A, KRT8, CD9, TNNT1, SUMO3, TMEM165, SLC17A5, NUPR1, BCL7A, MN1, PSCA, PFKL, IDH2, SLC25A14, CAPG,
DRAM1, CEL, ITGA6, ARHGEF28, SMYD3, ACOT13, LYN, ELOC, HIP1, BGN, MMP1, MEF2C, VSIG4, PECR, CRABP2, IFNGR1, B3GNT3, NPIPB3, PTK2, HEBP2, CTSE, GGTLC1, TESC, VASP, GSTM3,
MYO6, POLR2J2, GPRC5A, DCSTAMP, NDUFB6, AHR, PAM16, SPRR1B, PXDC1, TMEM132A, RSL24D1, CXADR, TMEM243, IL1RN, VNN1, CTSZ, SPHK1, DOK5, PPP1R14B, MGAT4B, KCTD5, IRAG2, CYRIB, SCARB1

Decreased expression (248):
IFI27, MX1, IFIT1, IFI44L, HERC5, ISG15, LGALS3BP, GPM6B, IFITM1, HERC6, LEF1, IFI44, NEFH, NID1, IFI6, MX2, MSX1, OAS2, OAS3, ID4, IFIT3, SORD, MYO1C, XAF1, IRS2,
STAT1, TGFBR3, IRF9, OAS1, SORBS1, GREB1, MAGEA3, USP18, ADAR, ABCA8, TRIM22, ENO2, IRF7, RSAD2, IGF1, PRAME, PAK1, GAB2, CH25H, PLP1, RIGI, LTF, MAGEA12, TFF3, TARP,
CCL5, SRPX, DDX60, GOLM1, BST2, MT1X, TBX3, ARHGEF12, OASL, GRIA2, PTCH1, STK10, SYBU, USP7, FKBP11, PELI2, PPM1H, SIDT2, MATN2, OXTR, CYP4B1, IFIH1, CRISPLD2, CD93, ANK2,
STXBP6, ISG20, MT1G, TENT5A, IFI16, IFIT5, ACP3, CFB, BTN3A2, LAMP3, TCN1, CCL4, BCHE, RCAN1, FAXDC2, GARRE1, A2M, SCG5, DMD, PLIN2, HLA-DRB1, CBR3, LANCL2, ARG1, IKZF1,
FOSL2, ALDH1A2, IFI35, CYP2B6, MT1HL1, GLOD4, COL14A1, SCGB2A2, CHKB, ZFP36L2, SPARCL1, ALOX5, MT2A, IFIT2, PCSK5, GPR171, TNS1, DNMBP, PGAM1, CTH, BMPR1A, C7, ACKR1, GAD1, SIAH2,
PHLPP1, WFDC2, SERPINE2, SP110, AKAP12, TM9SF3, COQ8A, MAGEA4, MPP1, HSD11B1, GAPDH, YY1AP1, ALDH1A3, CCL19, CEACAM1, ELAPOR1, EGR3, HLA-F, GSTP1, HEPH, MT1H, AOC3, KANK2, EIF1AY, ABCB1,
CCN3, RALB, DMXL1, LAMA4, EDNRB, SLC7A1, CHRDL1, ARHGAP6, EGR2, CDH2, SPEN, C1R, ARL4A, SELE, MLANA, CPEB3, KCND3, LYST, NKG7, NIBAN1, SCUBE2, SORL1, COL6A2, KIFAP3, PACSIN2,
CCR7, SELL, SPARC, NCOA6, PSMB9, SLC24A3, RUNX3, TAP1, ANO1, GNE, BTN3A3, TAX1BP1, MT1M, FBXO11, ZC3H13, PLTP, PIP4K2A, CLNS1A, JMJD6, GANAB, OGN, PUF60, OLFM4, CYP3A4, HSD17B6,
SECISBP2L, NCAM1, CES1, KAT2B, EGFL6, XK, SYT1, DYNLRB1, MPDZ, NCOA1, ITK, HSP90B1, TATDN2, VWF, HNRNPA1, ZCCHC24, RSF1, RPS26, GZMA, SPTBN1, PRF1, GEM, COL6A1, EPHB2, ANO10,
LRIG1, AADAC, PDZD8, AGT, SLC39A14, CELF2, COL4A5, AKAP7, HOXB6, TPP1, FGF13, BIRC3, SOX17, CHD7, HLA-DRA, MLPH, ARCN1, PLSCR1, ACOT7, TADA2A, IGF2BP3, CEP68, JARID2

Gene set: SAMD3
sterile alpha motif domain containing 3.  (NCBI Entrez Gene Database, 154075)
Link: https://ncbi.nlm.nih.gov/gene/154075
